Organism: Homo sapiens
Source: Harmonizome dataset CM4AI KOLF21J CRISPRi Gene Perturbation Atlas
Set type: gene perturbation
Association: gene-gene perturbation associations by differential expression of gene A following perturbation of gene B
Measurement: gene expression by RNA-seq

Increased expression (220):
NPPC, IL5RA, CYP4A11, AIFM3, KCNJ1, ARHGAP36, OLIG1, SIGLEC7, ASB17, OLFM4, RASSF10, PNMA5, OR7A10, HEATR9, CD19, SPINK4, TMEM176A, FABP1, PCDHB6, SLC35G5, OR2B2, REN, RFPL3, NRROS, THSD1,
GSTT2, HIC1, CFAP53, CLCF1, NPB, SGCA, PRSS21, FAM81B, TMC2, PGBD4, CA7, ADAMTSL5, ADAMTSL2, GNAT1, SLC28A2, ZNF324B, F2, MEIKIN, SPMIP9, NR2F2, ADGRE3, PNMA6E, DNAAF8, DERPC, RAX2,
SCEL, GPR35, RHCG, SMLR1, LRRC70, SHC4, MSANTD5, DIPK2B, NOTCH2NLB, CIMAP1B, C20orf204, LY6L, CCDC197, ODAPH, CHCT1, ELOA2, JAML, OR2D2, TIMD4, ALG10B, OAS1, PCDHA2, ATP13A5, LOC390937, CES3,
NTRK1, TPBGL, HRH1, RASL10A, DMP1, CRLF2, CCR3, RASAL3, ZNF257, OVOL3, CXCL16, CYP3A4, PTP4A1, CATSPERD, AXDND1, LCE1C, ITGB2, ARR3, SLC38A3, RAD51AP2, CH25H, EBF2, NACA2, RPA4, TIGIT,
HMGB4, HS3ST6, ALDH3A1, PLA2G4E, GNG8, PDCD1, TBC1D26, LPAR5, ACKR2, SLC38A8, KLHL41, SLCO2B1, LRRC15, ZCCHC12, PPP1R14C, COMP, PCDHGA3, PRSS33, INCA1, GABRR2, CDH19, CD5L, ARL13A, C11orf16, GOLGA6D,
GOLGA6B, NOBOX, TBC1D10C, TECRL, SLITRK3, PPP1R3A, CD38, PGPEP1L, BANF2, IL37, PITX3, LGALS9, TEX26, ASCL1, MGP, NLRP3, CD34, PLA2G2A, PSD2, LST1, SPDEF, CLCA1, DMRTC1, PSMA8, WFDC13,
PHACTR3, NMBR, ST18, GCNT3, AOC1, TMEM196, NUDT17, COL8A1, STAT5B, DDAH2, B3GNT9, AKAP14, GSKIP, UBAP2L, IQSEC2, FBXL13, DARS1, BOK, CLEC4A, TEX19, BDP1, MSX1, IL11, RPL39, GOLGA6L10,
AANAT, FRAT1, KISS1R, RPL34, E2F2, WDR4, FRMD8, ZNF689, CHAMP1, OGA, MOGAT1, UCHL3, SCNN1D, SERINC3, TNFRSF18, EBLN2, OGFOD1, GNAL, ITGB5, SLC25A30, KNTC1, DNA2, SERPINB8, NBPF8, TIGD5,
LCK, XRCC5, ZNG1B, SPTAN1, ATP13A2, SDC1, TMEM69, SERP1, ZNF250, ERI1, MZF1, PARS2, TRAPPC6B, DENND10, MB21D2, TRMT2B, HMGB1, KITLG, ATG4B, PIAS2

Decreased expression (108):
- AVP (arginine vasopressin)
- JADE1 (jade family PHD finger 1)
- IDO2 (indoleamine 2,3-dioxygenase 2)
- OPN1SW (opsin 1, short wave sensitive)
- ECSCR (endothelial cell surface expressed chemotaxis and apoptosis regulator)
- TRIM9 (tripartite motif containing 9)
- DOK7 (docking protein 7)
- PRSS51 (serine protease 51)
- LHX1 (LIM homeobox 1)
- USP26 (ubiquitin specific peptidase 26)
- CCL25 (C-C motif chemokine ligand 25)
- CXorf65 (chromosome X open reading frame 65)
- HCST (hematopoietic cell signal transducer)
- MGARP (mitochondria localized glutamic acid rich protein)
- C1QL3 (complement C1q like 3)
- PDE1B (phosphodiesterase 1B)
- SLC6A2 (solute carrier family 6 member 2)
- FXYD2 (FXYD domain containing ion transport regulator 2)
- STKLD1 (serine/threonine kinase like domain containing 1)
- ITIH6 (inter-alpha-trypsin inhibitor heavy chain family member 6)
- ETV7 (ETS variant transcription factor 7)
- PCDHGB7 (protocadherin gamma subfamily B, 7)
- ERICH6B (glutamate rich 6B)
- C2CD4B (C2 calcium dependent domain containing 4B)
- CFAP47 (cilia and flagella associated protein 47)
- GBX2 (gastrulation brain homeobox 2)
- KLF4 (KLF transcription factor 4)
- PKHD1L1 (PKHD1 like 1)
- NSG2 (neuronal vesicle trafficking associated 2)
- LRRN4 (leucine rich repeat neuronal 4)
- LMO1 (LIM domain only 1)
- CARMIL2 (capping protein regulator and myosin 1 linker 2)
- EDN3 (endothelin 3)
- TTC22 (tetratricopeptide repeat domain 22)
- FNDC9 (fibronectin type III domain containing 9)
- FAM86B1 (family with sequence similarity 86 member B1 (gene/pseudogene))
- NDUFB3 (NADH:ubiquinone oxidoreductase subunit B3)
- VSIG10L (V-set and immunoglobulin domain containing 10 like)
- TOX2 (TOX high mobility group box family member 2)
- UNC5D (unc-5 netrin receptor D)
- G3BP2 (G3BP stress granule assembly factor 2)
- HUS1 (HUS1 checkpoint clamp component)
- YIPF4 (Yip1 domain family member 4)
- H4C8 (H4 clustered histone 8)
- MRM1 (mitochondrial rRNA methyltransferase 1)
- TMEM237 (transmembrane protein 237)
- ANKRD13A (ankyrin repeat domain 13A)
- TCEAL2 (transcription elongation factor A like 2)
- SLC16A3 (solute carrier family 16 member 3)
- DYNLT2 (dynein light chain Tctex-type 2)
- SMIM15 (small integral membrane protein 15)
- CHAC2 (ChaC glutathione specific gamma-glutamylcyclotransferase 2)
- ULK2 (unc-51 like autophagy activating kinase 2)
- ZNF157 (zinc finger protein 157)
- BCL7B (BAF chromatin remodeling complex subunit BCL7B)
- SPDYE12 (speedy/RINGO cell cycle regulator family member E12)
- GAL3ST4 (galactose-3-O-sulfotransferase 4)
- ENO4 (enolase 4)
- ZNF470 (zinc finger protein 470)
- TM6SF2 (transmembrane 6 superfamily member 2)
- NAV2 (neuron navigator 2)
- ZNF224 (zinc finger protein 224)
- NPL (N-acetylneuraminate pyruvate lyase)
- MKI67 (marker of proliferation Ki-67)
- MYCBPAP (MYCBP associated protein)
- BCAS3 (BCAS3 microtubule associated cell migration factor)
- ICOSLG (inducible T cell costimulator ligand)
- ZNF345 (zinc finger protein 345)
- H4C9 (H4 clustered histone 9)
- CCND3 (cyclin D3)
- DDX52 (DExD-box helicase 52)
- AKT1 (AKT serine/threonine kinase 1)
- TRIQK (triple QxxK/R motif containing)
- NICN1 (nicolin 1, tubulin polyglutamylase complex subunit)
- TLCD2 (TLC domain containing 2)
- TMC3 (transmembrane channel like 3)
- WDR48 (WD repeat domain 48)
- MYH11 (myosin heavy chain 11)
- SYBU (syntabulin)
- ZNF225 (zinc finger protein 225)
- GNB1L (G protein subunit beta 1 like)
- ROR1 (ROR family WNT receptor 1)
- MAN1A2 (mannosidase alpha class 1A member 2)
- KCTD18 (potassium channel tetramerization domain containing 18)
- POLR2G (RNA polymerase II subunit G)
- ABCC2 (ATP binding cassette subfamily C member 2)
- ZNF568 (zinc finger protein 568)
- SLC8B1 (solute carrier family 8 member B1)
- HUNK (hormonally up-regulated Neu-associated kinase)
- NET1 (neuroepithelial cell transforming 1)
- OXCT1 (3-oxoacid CoA-transferase 1)
- ARSB (arylsulfatase B)
- GYG1 (glycogenin 1)
- NDUFAF4 (NADH:ubiquinone oxidoreductase complex assembly factor 4)
- MTOR (mechanistic target of rapamycin kinase)
- POLR3B (RNA polymerase III subunit B)
- RBFOX1 (RNA binding fox-1 homolog 1)
- HS2ST1 (heparan sulfate 2-O-sulfotransferase 1)
- DMKN (dermokine)
- CCDC160 (coiled-coil domain containing 160)
- ACE (angiotensin I converting enzyme)
- RBM12 (RNA binding motif protein 12)
- PRICKLE1 (prickle planar cell polarity protein 1)
- LMO4 (LIM domain only 4)
- THEM4 (thioesterase superfamily member 4)
- NDRG3 (NDRG family member 3)
- TFPI2 (tissue factor pathway inhibitor 2)
- SNX15 (sorting nexin 15)

Set: NUDT7
nudix (nucleoside diphosphate linked moiety X)-type motif 7. The protein encoded by this gene is a member of the Nudix hydrolase family. Nudix hydrolases eliminate potentially toxic nucleotide metabolites from the cell and regulate the concentrations and availability of many different nucleotide substrates, cofactors, and signaling molecules. Alternatively spliced transcript variants encoding multiple isoforms have been found for this gene. [provided by RefSeq, Aug 2011] (NCBI Entrez Gene Database, 283927)
